ERK5-IN-2_NCI-H1573
Homo sapiens, Harmonizome dataset Tahoe Therapeutics Tahoe 100M Perturbation Atlas

ERK5-IN-2 perturbation in NCI-H1573 cell line (Tahoe Therapeutics)

Set type: drug perturbation
Association: gene-drug perturbation associations by differential expression of gene following drug perturbation
Measurement: gene expression by RNA-seq

Increased expression (100):
- EGFR (epidermal growth factor receptor)
- GAPDH (glyceraldehyde-3-phosphate dehydrogenase)
- HSP90B1 (heat shock protein 90 beta family member 1)
- FTH1 (ferritin heavy chain 1)
- THSD4 (thrombospondin type 1 domain containing 4)
- HSP90AA1 (heat shock protein 90 alpha family class A member 1)
- PTMA (prothymosin alpha)
- TMSB10 (thymosin beta 10)
- CEMIP (cell migration inducing hyaluronidase 1)
- ANXA2 (annexin A2)
- LDHA (lactate dehydrogenase A)
- TPT1 (tumor protein, translationally-controlled 1)
- KCNMA1 (potassium calcium-activated channel subfamily M alpha 1)
- RNF213 (ring finger protein 213)
- GRAMD1B (GRAM domain containing 1B)
- HSP90AB1 (heat shock protein 90 alpha family class B member 1)
- CXCL8 (C-X-C motif chemokine ligand 8)
- PTPRM (protein tyrosine phosphatase receptor type M)
- ENO1 (enolase 1)
- KRT18 (keratin 18)
- IGFBP3 (insulin like growth factor binding protein 3)
- ARIH1 (ariadne RBR E3 ubiquitin protein ligase 1)
- S100A10 (S100 calcium binding protein A10)
- FNDC3B (fibronectin type III domain containing 3B)
- CD55 (CD55 molecule (Cromer blood group))
- CEACAM5 (CEA cell adhesion molecule 5)
- NPAS2 (neuronal PAS domain protein 2)
- RPS3 (ribosomal protein S3)
- LMO7 (LIM domain 7)
- HSPA5 (heat shock protein family A (Hsp70) member 5)
- RPLP1 (ribosomal protein lateral stalk subunit P1)
- CALM1 (calmodulin 1)
- LOC112694756 (uncharaterized LOC112694756)
- PITPNC1 (phosphatidylinositol transfer protein cytoplasmic 1)
- NFKBIA (NFKB inhibitor alpha)
- TANC2 (tetratricopeptide repeat, ankyrin repeat and coiled-coil containing 2)
- HSPA8 (heat shock protein family A (Hsp70) member 8)
- AKAP12 (A-kinase anchoring protein 12)
- PPP1R15A (protein phosphatase 1 regulatory subunit 15A)
- SMAD3 (SMAD family member 3)
- EEF2 (eukaryotic translation elongation factor 2)
- DSPP (dentin sialophosphoprotein)
- ASPH (aspartate beta-hydroxylase)
- FAM13A (family with sequence similarity 13 member A)
- INTS6 (integrator complex subunit 6)
- ACTG1 (actin gamma 1)
- MYOF (myoferlin)
- GNPDA1 (glucosamine-6-phosphate deaminase 1)
- RPS25 (ribosomal protein S25)
- EGR1 (early growth response 1)
- SAMD4A (sterile alpha motif domain containing 4A)
- RPS8 (ribosomal protein S8)
- HOMER1 (homer scaffold protein 1)
- ANXA1 (annexin A1)
- SHANK2 (SH3 and multiple ankyrin repeat domains 2)
- CALR (calreticulin)
- KRT7 (keratin 7)
- FTL (ferritin light chain)
- FOS (Fos proto-oncogene, AP-1 transcription factor subunit)
- HDLBP (high density lipoprotein binding protein)
- EZR (ezrin)
- RPS27A (ribosomal protein S27a)
- CEACAM6 (CEA cell adhesion molecule 6)
- S100P (S100 calcium binding protein P)
- RAB7A (RAB7A, member RAS oncogene family)
- RPL31 (ribosomal protein L31)
- SOD2 (superoxide dismutase 2)
- MYO1E (myosin IE)
- RPL19 (ribosomal protein L19)
- LAMB3 (laminin subunit beta 3)
- AHNAK (AHNAK nucleoprotein)
- SIK3 (SIK family kinase 3)
- PGK1 (phosphoglycerate kinase 1)
- COXFA4L3 (cytochrome c oxidase associated subunit FA4L3)
- IGFBP5 (insulin like growth factor binding protein 5)
- AHNAK2 (AHNAK nucleoprotein 2)
- FOSB (FosB proto-oncogene, AP-1 transcription factor subunit)
- RPL35A (ribosomal protein L35a)
- HIVEP2 (HIVEP zinc finger 2)
- ZSWIM6 (zinc finger SWIM-type containing 6)
- H1-0 (H1.0 linker histone)
- CAV1 (caveolin 1)
- EEF1G (eukaryotic translation elongation factor 1 gamma)
- TNFAIP8 (TNF alpha induced protein 8)
- SEMA4B (semaphorin 4B)
- PSD3 (pleckstrin and Sec7 domain containing 3)
- NEDD4L (NEDD4 like E3 ubiquitin protein ligase)
- RPL23 (ribosomal protein L23)
- CELSR1 (cadherin EGF LAG seven-pass G-type receptor 1)
- RPS24 (ribosomal protein S24)
- TPI1 (triosephosphate isomerase 1)
- NTSR1 (neurotensin receptor 1)
- EPAS1 (endothelial PAS domain protein 1)
- MYL6 (myosin light chain 6)
- NFKB1 (nuclear factor kappa B subunit 1)
- IER3 (immediate early response 3)
- ITGB4 (integrin subunit beta 4)
- JUN (Jun proto-oncogene, AP-1 transcription factor subunit)
- IFI6 (interferon alpha inducible protein 6)
- RPS17 (ribosomal protein S17)

Decreased expression (100):
TXNRD1 ERO1A NAMPT CES1 NDRG1 SLC7A11 PPFIA1 MKI67 AKR1C1 LRP1B RABGEF1 GCLC JMJD1C USP34 RUNX1 RBM39 ZNF292 TSC22D2 KDM2A STAT1 CCNL1 DNAJC3 TBC1D22A TMTC2 OSMR
TMEM165 SPAG9 PAPOLA ANKHD1 ASH1L USP53 RICTOR PTPN12 TES DDX17 ITGA2 ERRFI1 UBE2D3 PUM2 CLTC RBPJ RTN4 GCLM PPP6R3 BIRC6 PTGS2 ARID2 UBA6 DOCK5 PATJ
DSCAM ANKRD12 ZFC3H1 GPAT3 CTNNA1 DTNA BLZF1 AGO2 ADAM17 GSK3B BRWD3 SEPTIN10 ZFAND6 ZMYM2 MARK3 RPS2 PTPRD PRKRIP1 MYO1B TMF1 FAM193A TNRC6A KCMF1 ARID4B RALGAPA2
TM9SF3 ARL5B LANCL2 VMP1 PNISR NGLY1 ARHGEF12 SMG1 JAK1 SYAP1 CTTN OGA BTAF1 SETD5 CPE ATAD2B ZNF638 UBR1 RAB1A CAPZA1 FRMD4B MDM2 ELL2 NEK7 WDR26
